Gene set: BRD-K52522949_-666_MCF7_6.0_h_10.0_um
Species: Homo sapiens
Database: Harmonizome dataset LINCS L1000 CMAP Signatures of Differentially Expressed Genes for Small Molecules
Set type: small molecule perturbation
Association: gene-small molecule associations by differential expression of gene following small molecule perturbation
Measurement: gene expression by L1000 assay

Increased expression (150):
- CALM1 (calmodulin 1)
- KCTD5 (potassium channel tetramerization domain containing 5)
- LPCAT1 (lysophosphatidylcholine acyltransferase 1)
- CP (ceruloplasmin)
- FAM117A (family with sequence similarity 117 member A)
- GOLGA7 (golgin A7)
- FDFT1 (farnesyl-diphosphate farnesyltransferase 1)
- FADS1 (fatty acid desaturase 1)
- SLC2A6 (solute carrier family 2 member 6)
- ITM2A (integral membrane protein 2A)
- CD55 (CD55 molecule (Cromer blood group))
- LPIN1 (lipin 1)
- SEPTIN6 (septin 6)
- SRGN (serglycin)
- MICAL2 (microtubule associated monooxygenase, calponin and LIM domain containing 2)
- LPXN (leupaxin)
- RIOK3 (RIO kinase 3)
- RAB29 (RAB29, member RAS oncogene family)
- GATA6 (GATA binding protein 6)
- TXNIP (thioredoxin interacting protein)
- HMOX1 (heme oxygenase 1)
- PLAAT3 (phospholipase A and acyltransferase 3)
- LTA4H (leukotriene A4 hydrolase)
- PHYH (phytanoyl-CoA 2-hydroxylase)
- TUBB2A (tubulin beta 2A class IIa)
- MAPRE2 (microtubule associated protein RP/EB family member 2)
- SLC1A1 (solute carrier family 1 member 1)
- FN1 (fibronectin 1)
- MCOLN1 (mucolipin TRP cation channel 1)
- VCL (vinculin)
- NCAM1 (neural cell adhesion molecule 1)
- HECA (HECA ribonucleoprotein granule regulator)
- WASHC4 (WASH complex subunit 4)
- RHOB (ras homolog family member B)
- CYFIP2 (cytoplasmic FMR1 interacting protein 2)
- SELL (selectin L)
- ZNF331 (zinc finger protein 331)
- ATP6V1D (ATPase H+ transporting V1 subunit D)
- CD22 (CD22 molecule)
- NPTX2 (neuronal pentraxin 2)
- MLF1 (myeloid leukemia factor 1)
- LPIN2 (lipin 2)
- TKTL1 (transketolase like 1)
- CLIC5 (CLIC family member 5)
- PLA2G2A (phospholipase A2 group IIA)
- HSD17B12 (hydroxysteroid 17-beta dehydrogenase 12)
- RUBCNL (rubicon like autophagy enhancer)
- PTGDS (prostaglandin D2 synthase)
- MARCHF2 (membrane associated ring-CH-type finger 2)
- IFI27 (interferon alpha inducible protein 27)
- HPCAL1 (hippocalcin like 1)
- NPC2 (NPC intracellular cholesterol transporter 2)
- ETNPPL (ethanolamine-phosphate phospho-lyase)
- STAT1 (signal transducer and activator of transcription 1)
- ALDH2 (aldehyde dehydrogenase 2 family member)
- PHF20 (PHD finger protein 20)
- AAMDC (adipogenesis associated Mth938 domain containing)
- ABHD3 (abhydrolase domain containing 3, phospholipase)
- TUBA1A (tubulin alpha 1a)
- DPYSL2 (dihydropyrimidinase like 2)
- NPC1 (NPC intracellular cholesterol transporter 1)
- GUK1 (guanylate kinase 1)
- STXBP1 (syntaxin binding protein 1)
- RFTN1 (raftlin, lipid raft linker 1)
- BNIP3L (BCL2 interacting protein 3 like)
- PEG10 (paternally expressed 10)
- IFIT1 (interferon induced protein with tetratricopeptide repeats 1)
- CCNG2 (cyclin G2)
- RPS6KA2 (ribosomal protein S6 kinase A2)
- ZBTB18 (zinc finger and BTB domain containing 18)
- LCK (LCK proto-oncogene, Src family tyrosine kinase)
- CORO1A (coronin 1A)
- GABARAPL2 (GABA type A receptor associated protein like 2)
- ATP1B1 (ATPase Na+/K+ transporting subunit beta 1)
- ANOS1 (anosmin 1)
- TBPL1 (TATA-box binding protein like 1)
- PRSS3 (serine protease 3)
- CALCOCO2 (calcium binding and coiled-coil domain 2)
- DLK1 (delta like non-canonical Notch ligand 1)
- CDKN1C (cyclin dependent kinase inhibitor 1C)
- MSMO1 (methylsterol monooxygenase 1)
- VCAM1 (vascular cell adhesion molecule 1)
- SCML1 (Scm polycomb group protein like 1)
- RTN2 (reticulon 2)
- SCPEP1 (serine carboxypeptidase 1)
- COTL1 (coactosin like F-actin binding protein 1)
- CEMIP (cell migration inducing hyaluronidase 1)
- OPTN (optineurin)
- COG5 (component of oligomeric golgi complex 5)
- PAPSS2 (3'-phosphoadenosine 5'-phosphosulfate synthase 2)
- MARCHF3 (membrane associated ring-CH-type finger 3)
- RGS10 (regulator of G protein signaling 10)
- GNAI2 (G protein subunit alpha i2)
- PBXIP1 (PBX homeobox interacting protein 1)
- RAD9A (RAD9 checkpoint clamp component A)
- DHCR7 (7-dehydrocholesterol reductase)
- TMEM158 (transmembrane protein 158)
- YPEL5 (yippee like 5)
- TNS1 (tensin 1)
- STK17A (serine/threonine kinase 17a)
- MVP (major vault protein)
- IDH2 (isocitrate dehydrogenase (NADP(+)) 2)
- GLRX (glutaredoxin)
- PNMA2 (PNMA family member 2)
- CETN2 (centrin 2)
- RIDA (reactive intermediate imine deaminase A)
- GRN (granulin precursor)
- CAP1 (cyclase associated actin cytoskeleton regulatory protein 1)
- DDX24 (DEAD-box helicase 24)
- RAMP1 (receptor activity modifying protein 1)
- SC5D (sterol-C5-desaturase)
- MNAT1 (MNAT1 component of CDK activating kinase)
- FOXO4 (forkhead box O4)
- RGS2 (regulator of G protein signaling 2)
- DNAJB1 (DnaJ heat shock protein family (Hsp40) member B1)
- H1-2 (H1.2 linker histone, cluster member)
- TM7SF2 (transmembrane 7 superfamily member 2)
- LDHB (lactate dehydrogenase B)
- UCP2 (uncoupling protein 2)
- TUFT1 (tuftelin 1)
- JPT1 (Jupiter microtubule associated homolog 1)
- 1060P11.3
- ALDOC (aldolase, fructose-bisphosphate C)
- EIF5A (eukaryotic translation initiation factor 5A)
- PIK3CD (phosphatidylinositol-4,5-bisphosphate 3-kinase catalytic subunit delta)
- CYP46A1 (cytochrome P450 family 46 subfamily A member 1)
- MAP1LC3B (microtubule associated protein 1 light chain 3 beta)
- FBLN5 (fibulin 5)
- HEBP1 (heme binding protein 1)
- DYRK3 (dual specificity tyrosine phosphorylation regulated kinase 3)
- IDI1 (isopentenyl-diphosphate delta isomerase 1)
- VIM (vimentin)
- WIPI1 (WD repeat domain, phosphoinositide interacting 1)
- LMO3 (LIM domain only 3)
- INSIG1 (insulin induced gene 1)
- CHMP1B (charged multivesicular body protein 1B)
- ORMDL2 (ORMDL sphingolipid biosynthesis regulator 2)
- SERPINB9 (serpin family B member 9)
- FADS3 (fatty acid desaturase 3)
- ENPP1 (ectonucleotide pyrophosphatase/phosphodiesterase 1)
- IFI6 (interferon alpha inducible protein 6)
- CTSA (cathepsin A)
- MGST3 (microsomal glutathione S-transferase 3)
- ISG15 (ISG15 ubiquitin like modifier)
- SKP1 (S-phase kinase associated protein 1)
- HNMT (histamine N-methyltransferase)
- PLA2G15 (phospholipase A2 group XV)
- TIPARP (TCDD inducible poly(ADP-ribose) polymerase)
- SELENOP (selenoprotein P)
- IGFBP3 (insulin like growth factor binding protein 3)

Decreased expression (119):
ADNP, AKAP8, AKR1C1, AKR1C2, ALDH1A3, ALDH3A1, ANP32B, ARID1A, ATF1, ATF5, AZGP1, BEX1, C6orf62, CA12, CBFB, CCND1, CELSR2, COL4A6, CRABP2, CRYBG1, CYP1B1, DCTD, DKK1, DST, ECPAS,
EFEMP1, EIF4B, ERBB4, EREG, ESR1, FBLN1, FHL2, FXYD3, GABPB1, GATA3, GPX2, GREB1, GRIA2, GRWD1, HNRNPAB, HNRNPH1, IGFBP6, IRS1, JADE2, KANK1, KEAP1, KRT13, KRT14, KRT15, KRT17,
KRT19, KRT5, KRT6A, KRT6B, KYNU, LMNB1, LTF, MARCKS, MECOM, MICALL1, MLPH, MSMB, MYC, MYOF, NETO2, NOP16, NPY1R, NRIP1, NSMAF, NUP62, PARP2, PDGFA, PDZK1, PLK1, POLR3E,
POSTN, PRR7, RAD23B, RCN1, RRS1, S100A7, S100A9, SCUBE2, SENP6, SERPINB2, SERPINB3, SFPQ, SFRP1, SLC39A6, SLC7A1, SMAD3, SPDEF, SPON2, SPRR1A, SPRR1B, SPRR3, SPRY2, STC2, SUV39H1, TACSTD2,
TBC1D9, TCERG1, TFF1, TLCD3A, TNS3, TP63, TPBG, TRIM29, TRIP6, TSKU, USP22, USP7, VCAN, WDR43, WDR74, XBP1, YWHAE, ZFP36L2, ZHX2
